BRD-K79367755
Homo sapiens, Harmonizome dataset LINCS L1000 CMAP Chemical Perturbation Consensus Signatures

Set type: small molecule perturbation
Association: gene-small molecule associations by differential expression of gene following small molecule perturbation
Measurement: gene expression by L1000 assay

Increased expression (2):
CCL15, NFATC3

Decreased expression (8):
RNF167, ZZEF1, PDE1B, ABCA1, ACIN1, ASPA, SBSPON, CD3E
